Gene set: BB-65-JH59_1uM
Species: Homo sapiens
Database: Harmonizome dataset NIBR DRUG-seq U2OS MoA Box Gene Expression Profiles
Description: Dose=1uM, 2,9-Diazaspiro[5.5]undecan-1-one, 2-(1H-indol-3-ylMethyl)-9-(4-Methoxy-2-pyriMidinyl)- (Novartis, 56970858)
Link: https://pubchem.ncbi.nlm.nih.gov/compound/56970858
Set type: drug perturbation
Association: gene-drug perturbation associations by differential expression of gene following drug perturbation
Measurement: gene expression by RNA-seq

Increased expression (1):
TMEM217

Decreased expression (2):
SLBP, CNIH1
